Gene set: HHV8_72Hour-LEC_20080955_GSE16354
Species: Homo sapiens
Database: Harmonizome dataset GEO Signatures of Differentially Expressed Genes for Viral Infections
Study: GSE16354
Link: http://www.ncbi.nlm.nih.gov/geo/query/acc.cgi?acc=GSE16354
Set type: virus perturbation
Association: gene-virus associations by differential expression of gene following viral infection
Measurement: gene expression by microarray

Increased expression (300):
TIMP1, MMP1, LAPTM5, BCAP31, CD63, PITPNC1, PNP, SOCS3, MPZL1, SLC2A3, CD99, CSNK1E, DPP3, CD59, STING1, TM4SF18, MECOM, CDK2AP1, CHST3, LBH, STC1, ITGB1, CLEC2B, CTSS, CHST11,
TEAD4, FLT1, CD55, ARPC1B, NDST1, VAT1L, SH3GLB1, ATP6AP1, RHEBL1, GPX8, ADAMTS9, SPPL2A, ARHGAP45, ANTXR2, ECSCR, OSBPL10, CD93, KCNJ2, SHC4, SHROOM4, PDPN, PTPRG, TNFRSF10A, SPRED1, MT-CO2,
PMCH, MRPL17, B3GNT2, ERO1A, GRK5, BCL6B, ITGB3, DOCK4, MAP4K4, RASGRP3, PRDM1, RFLNB, TSPAN13, LRRC15, DYSF, CDC42EP3, SRPX, PCDHGB7, RNF149, HLX, TMED9, NFKBIZ, JAK3, TRIM2, CA2,
SELENOS, HBEGF, JAG1, ETS1, UBE2J1, ENG, RETREG2, HAPLN1, SPRY4, ANO10, P4HA1, AKAP12, PMCHL1, ATP6V0B, SLC17A5, TMC6, HDAC9, MAP1LC3B, ANXA7, BCL11A, ARHGAP25, CCDC146, ARHGEF15, EIF4EBP1, BPIFA4P,
TM9SF2, GULP1, TM4SF1, DHRS7, ACVRL1, WLS, ATP6V0A1, RAP1A, DPP7, ELOA, IER2, SVIL, ABLIM2, MVP, CD276, JAM3, TRAF6, SMAGP, RAB3D, VPS13D, PDE7B, INPP5A, TNFAIP3, PCDH12, GAPDH,
MOSPD1, STX6, TGOLN2, MRPL33, ATP6AP2, MFAP3, SLC24A1, PGF, CTNS, IFNAR2, NFKB2, PXDN, TFPI2, GNG2, CIB1, CYBA, ACTR3, GAPVD1, DCBLD2, TNIP2, ESAM, LCLAT1, APOLD1, HIPK2, TPT1,
TCTN3, REEP5, CBLB, GJA1, ARHGEF7, YIPF3, CD47, APBB2, CDK6, IMPA1, SBNO2, MYOZ2, IFITM2, ECE1, SLC10A3, NEDD4L, PKIG, TMCO6, EXTL3, STOM, ARHGAP24, CALCRL, NIPA1, HIF1A, MAN1A1,
PLOD1, CREG1, JAK1, NAGA, MYO1B, SSH1, DPYSL2, LRRFIP2, PLS3, NRP2, GPR108, BNIP2, TIRAP, ETS2, SLC52A2, BHLHE40, APLN, PNPLA8, MYADM, PDGFA, BLOC1S4, CYFIP1, HDAC1, CYB561, ELOVL1,
RNF6, ZMPSTE24, RGS20, ATP1B1, TMEM132A, ISG20, SLC26A6, NAPG, PLEKHA1, MYCT1, TEX264, BCL6, PPP2R1B, RPP25, PLOD3, ATF7, KRTAP3-1, PODXL, ZFAND5, CYSTM1, STK10, SLC4A7, PPP3CC, TMX2, AK8,
KLK10, SLC61A1, SCFD2, JAG2, IPO11, RHBDF2, LOC338620, PDCD10, SERINC1, ATP6V1G1, ITPRIP, CALM1, FAM219A, NID2, ALG6, TMEM127, ZFP36, MAPKAPK5-AS1, TNS3, MGST2, AKAP7, SLC39A3, KIF6, MSX1, UBE2W,
MTRF1L, RAB31, RARG, SCAF4, FRMD8, DACT1, CNOT9, XKR8, SEMA4F, ZBTB43, RAB21, NFIL3, GLA, B2M, LOC391020, SMPDL3A, MYO1E, ADIPOR1, PICALM, ANGPT2, TAP2, HMGXB3, IFITM3, ANO6, EMP1,
DNPEP, PPP1R15A, MMP14, HMGCLL1, SH3BP2, C1GALT1C1, TAX1BP3, SEMA3F, PDGFB, NDFIP1, FEM1C, TSNAX, NYAP2, RAPGEF5, RNF145, PLVAP, KLF9, ST8SIA4, C1orf21, MAFF, SCARF1, SLC35E3, FAABTP, TLR10, BID

Decreased expression (300):
DNAJB4, AJUBA, IRF2BP2, DCTN4, ABLIM3, ANKS1A, CLDN11, TGFB1I1, AKAP8L, RRAS2, ATF4, HIF3A, FILIP1L, TMEM42, ZNF827, FDFT1, FRMD5, CBX1, RGS4, AK2, BEX1, FHL1, SLC38A2, AXL, CTSC,
RBFOX2, SNAPC1, SDCBP, SNX6, TMEM237, TPM1, MAPKAP1, PRMT2, SLC25A3, SERTAD2, CIZ1, HHIP, MMP16, XRCC5, FADS3, PTEN, LGTN, YY1, RPL29, EHD1, CAVIN2, PDLIM1, SFRP1, RASAL3, TKT,
ARL6IP1, DCBLD1, CTBP2, CUTA, CFL2, SNRPA, FLRT2, CTNNAL1, EPB41L3, FRMD6, BIN1, DNMBP, ZNF22, GPS1, ANP32B, POLR2G, PLSCR4, PRDX6, RABEP1, TNPO1, REPIN1, HADH, FNTA, PPA1, SMG5,
HNRNPA3, STK32B, UQCRB, PABPN1, TRMT112, SCP2, BOD1, STK11, HIBADH, SUB1, CDH2, EIF3B, PDLIM7, SLC12A4, RALGPS2, RPL7A, MRPL9, EP400, NR2F1, SP100, MORF4L1, CCBE1, JPT1, LYRM4, SLIT2,
PFKP, ZMYND8, NSA2, MRPS27, ACO1, MEOX2, ECSIT, SEMA3A, KRT7, GRHPR, SLC22A23, ABHD10, MED16, EIF3C, AKR1C3, ANXA6, DNAJB12, PTTG1, CXCR1, MFN2, CABLES1, CASC3, EPHB2, BCCIP, PSMA1,
TRIM16, EIF3D, RTL10, ZNF277, ADAMTS2, EEF1A1, PTMA, UBA52, RPL28, MTHFSD, MGLL, FXR1, TSPO, POLH, RPL32, ATXN10, SETDB1, RPS3A, RPA1, YIPF5, DDX1, HMGB3, CCDC85A, PTPRF, FOXN3,
PARD3, TNPO3, HACL2, IMPDH2, NTPCR, LRPPRC, TLR4, ACTN1, PRKAG2, LDHB, GLIPR2, DCAF7, SND1, PI4KB, TUBGCP2, MYOF, PAWR, GLUL, RPL12, RPL8, H2AZ2, SNX5, SUCLG2, SNHG5, BCAT1,
LSM8, FTO, NONO, ELK4, PVT1, RAB3GAP2, ANXA1, MMS19, TRIM27, LTBP2, RPS3, ENAH, HOMER3, PRKAA2, TRIB2, MARCKS, MRPS9, UBTD2, NF2, NQO1, CALD1, AKR1B1, RPL3, BTBD19, MAPRE1,
GLO1, FLNB, HADHA, LPCAT2, EIF3G, LOC642852, DSTN, ITPR2, WSB2, CEP170, STUB1, EFTUD2, ZDHHC2, SQSTM1, HYI, TLE1, ZMIZ2, UQCRFS1, RPS23, PTRHD1, AARS1, DHX30, RPS18, NMT1, RND3,
RPL13A, IGF2BP2, FAM162A, EPB41L4B, LINGO1, DDAH1, ANKRD54, CDK5RAP2, PHF21A, SH2D1B, ABCC3, GSS, CHN1, ARL6IP5, ITSN1, HBS1L, MPST, TBCA, NOX5, GNPAT, SORBS2, ZNF496, MRPL37, UQCRC1, DPYSL4,
ATOH8, GTF2H4, ENSA, EIF3E, COL8A1, ATG5, NEK9, LARS1, CRIM1, ERF, REPS1, CLDN1, LGALS3, PHLDA3, NR2F2, SEC13, MACIR, USP49, FHL2, ARMC10, TM2D3, PDGFC, GADD45B, ZCRB1, SLC25A5,
NIPSNAP1, VKORC1L1, CHTF8, HMGB2, FLNC, RPL19, BTF3L4, RPL23A, IPO7, RAD9B, CDC25B, RPL31, EIF5, SLC29A1, SART3, MSRB3, DRG1, NLN, ZFP64, KARS1, VPS35, ABI3BP, LANCL2, RAB8B, SPIN1
